# LJP008 HCC515 24H-I-BET-10

Organism: Homo sapiens
Source: Enrichr library LINCS L1000 Chem Pert
Set type: genes differentially expressed after treatment with a drug or compound
Resource: https://clue.io/

Up-regulated or higher (80):
H4C8, SERPINB1, LGMN, MME, ARMCX2, WASHC4, ADI1, ALCAM, LRPAP1, PRKAR1A, MYLIP, H1-2, H2BC5, H2BC21, ENTPD4, NPC2, MAP1LC3B, EDNRB, H2BC9, FBXO21, H3C10, GM2A, CIRBP, CD24, GABARAPL2,
CREG1, H2BC7, ASMTL, AKR7A2, RHOA, STXBP1, BEX1, QPCT, GPX3, MYO6, SQSTM1, ENPP1, TIMP3, GSN, DUSP14, ARF4, TXNRD1, SH3BGRL, CD59, LAMP1, BNIP3L, RGS4, SCARB2, SERPINI1, ABHD2,
UBL3, POLD4, CLGN, TXNIP, FUCA1, H2BC12L, TTC3, CYTL1, YPEL5, H2BC6, PRAF2, CPNE3, PLD3, PIK3R3, H2AC6, H2BC4, TAX1BP1, HLA-DQA1, NEU1, PHACTR2, DUSP10, CLIC4, H2BC12, LAGE3, ME1,
TMEM50A, TSPAN3, TTC39A, SLC15A2, ABCA1

Down-regulated or lower (125):
IGHM, TRIP13, VCAN, PDE4A, ZWINT, RRM2, GINS1, SPC25, IGFBP5, TPX2, IGKC, C7, KRT19, PRC1, PYCR1, HMGB2, RAD51AP1, IGHD, PBK, FHL2, CENPU, IGFBP2, MCM6, EYA2, PLAUR,
AEBP1, SERPING1, RAB20, DBF4, IGLJ3, SLCO4A1, AQP3, NAMPT, ZNF232, DLGAP5, MDK, MXRA5, SUV39H1, LMNB1, CHL1, CLEC2B, IGF1, LY6E, C1S, MYC, CCL2, TYMS, TMEM97, FKBP11, LTF,
IGLV2-23, C1R, POLE2, FBL, SORBS2, MAFF, MCM4, NUSAP1, SLC39A8, IFI16, DCK, TOP2A, LPAR1, CXCL14, MCM3, CDK1, PDE4B, SLPI, CDK4, FEZ2, CEP55, CDC25A, PPIF, LUM, HOPX,
IGKV4-1, SHCBP1, BIRC5, FOSL1, TNFRSF25, INAVA, CALR, IGL, PCLAF, TSPAN8, GUSBP11, IGLL3P, SCD5, CCND2, CFI, MCM2, FOXM1, TFDP1, FBLN1, FAS, NMI, SPRY2, FMOD, APOBEC3B, ARHGDIA,
TRIM14, MKI67, SERPINA1, KIF14, ASPM, ASRGL1, CCNA2, NELL2, APOBEC3G, RGS2, CYP27B1, MUC16, TRIM2, IGFBP4, IGKV1-5, DTL, CP, PAICS, PLXNA2, FEN1, PLK1, TPBG, EFEMP1, ANK2, JCHAIN
